# Screen Isoginkgetin Blocks Elongation GSE86857 3

Organism: Homo sapiens
Source: Enrichr library RNAseq Automatic GEO Signatures Human
Set type: genes differentially expressed between conditions of a GEO RNA-seq study

Up-regulated or higher (250):
ACTB ACTG1 ACTN4 ACTR3 ALCAM ANXA1 ANXA2 ANXA5 ARF1 ARF4 ARPC4 ATP5F1B ATP5F1E ATP5MC2 ATP5PB B2M BASP1 BSG BTBD9 BTF3 C1QBP CALD1 CALR CANX CAP1
CAPN2 CAPZA1 CAV1 CCT5 CD24 CD47 CD59 CD63 CDC42 CDKN2A CFL1 CHCHD2 CLIC1 CLIC4 CLTA CNBP COL4A1 COL4A2 COL5A1 COTL1 COX6A1 COX8A COXFA4 CSDE1 CSRP1
CTNNA1 CTNNB1 CYCS DNAJA1 DSTN EEF1A1 EEF1G EIF3I EIF4H EIF5A ENO1 EZR FAU FBN1 FKBP4 FLNA FOLR1 FSCN1 FSTL1 FTH1 FTL GALNT1 GAPDH GDI2 GHITM
GLO1 GNAS GNG12 H1-2 H2AC12 H2AC20 H2AZ1 H2BC11 H2BC12L H2BC17 H3-3A H3C13 H3C2 H3C7 H4C11 H4C3 HDLBP HINT1 HLA-B HMGB1 HSPB1 HSPD1 IER3 IL6ST ITGAV
ITGB1 JUN KDELR2 KRT17 KRT7 LAMP1 LDHA LDHB LGALS1 LMNA LRRC59 MIF MORF4L2 MSN MTPN MTRNR2L11 MYH9 MYL12A MYL12B MYL6 MYO10 NACA NDUFS5 NME2 NPM1
NPM1P40 NQO1 NUCKS1 OAZ1 OXCT1 P4HB PCDH9 PEBP1 PERP PFN1 PGAM1 PHB1 PLLP PLP2 PLS3 PPIA PPIB PPP1CB PRDX1 PRDX5 PRELID1 PRKAR1A PSG2 PSMA7 PSMB3
PTMA PTP4A2 PXDN RHOA RP11-325O24.5 RPL11 RPL14 RPL15 RPL19 RPL24 RPL26 RPL27 RPL29 RPL30 RPL31 RPL34 RPL35 RPL35A RPL36 RPL37 RPL37A RPL39 RPL41P2 RPL6 RPL7
RPL8 RPL9 RPL9P8 RPLP0 RPS10 RPS12 RPS14 RPS15 RPS15A RPS17 RPS19 RPS21 RPS23 RPS24 RPS25 RPS26 RPS27 RPS27A RPS29 RPS3 RPS4X RPS5 RPS6 RPS7 RPS9
S100A16 S100A4 S100A6 SERBP1 SERF2 SF3B1 SINHCAFP3 SLC25A5 SRP9 ST13 STOML2 SUB1 TAGLN TAGLN2 TARS1 TCP1 TGFBI THBS1 TKT TLN1 TMA7 TMBIM6 TMED2 TMSB10 TMSB4X
TOMM5 TPI1 TPM1 TPM2 TPM3 TPM4 TUBA1B TUBA4A TUBB TXN TXNDC5 UBA52 UBB UQCRH UQCRQ VDAC1 VIM WDR1 XRCC5 XRCC6 YBX1 YWHAE YWHAQ YWHAZ ZPR1

Down-regulated or lower (250):
TAF1 CFAP54 ZNF432 MAT2A TTI2 ZNF333 TOB2 SLC4A1 CPNE7 ADGRE2 CDC5L SDHAP1 DKC1 HINT3 C8orf58 ZNF397 SCYL3 PCNX3 LRIG2 TMEM107 MT-ND1 MOV10 WASH5P MYO1G RPSA
GRAMD4P3 PRPF38B ACTL10 SLC27A3 TMC5 RPL17 RP1-76C18.1 MTND5P11 ARID5B BLTP3A PCNT NBPF10 TTC14 RACK1 DDX12P RPL27A ZNF638 DDX39B MORN1 SYT14 COX7C CTC1 SLC7A2 RPL10 SUV39H1
RPL5 PPRC1 STAG3L2 TLE3 MIDEAS ADCY9 SRGAP1 ACVR2B SLC46A1 RGS16 DNAJB12 NPIPB3 WFIKKN1 AKAP13 PUM2 RPL32 INO80 POLH B3GNT7 GPRC5A WDR6 GNL3 NBPF15 GABRE TNPO2
SHISA9 RABGGTB GAREM2 HSPA8 MT-ND2 ZNF133 FSD2 CUL9 HNRNPH3 DKK1 ABCC5 WDR74 RPS8 MT-ND5 CSKMT CHD7 RANBP1 LRRC37A4P HERC2P3 CLK2 SETD1B ZMYM2 LOC102724594 AUP1 RPL4
DBP TMEM42 DDX31 ZNF587B SNHG33 SMG1P4 POM121C SCUBE3 RP11-47I22.4 RPS3A GIGYF1 RP11-488L18.4 ZNF672 AKAP10 ARID3A RP11-423H2.1 ZFP36L2 WASH6P KDM2B NOP53 MST1R ARRDC1 ENKD1 MAP1LC3B NBPF19
ASB6 NKTR SH3GLB2 EML2 ANGEL1 ZNFX1 CLK3 MICA LRRC37A PRDM15 KAZALD1 SNHG32 RNF207 RPS13 ZNF507 RBMX ZDHHC23 RPL18A NSMF EIF4A2 JAM3 REL ASS1 BRWD1 TSPAN8
NAV3 RPLP2 GRAMD1B HTN1 NEU3 RPL23A MT-ND6 KAT7 ZNF740 PEAK1 F3 TRMT5 TFAP2A TYSND1 TICRR MAN2A2 EIF4A1 NBPF9 TBX3 TGIF1 ABCC2 PTCH2 CSAD RBM5 KMT2D
SMG1P1 SLC29A2 RPS20 CCDC9B RPL22L1 NPC1 NAA40 CBS GTPBP2 RPL13A RPL7A FANCA CCNL1 TAF1D AHSA2P PHB2 CELSR2 KCNAB2 C19orf48P ZNF692 SCAMP4 VAV2 CHERP NOP56 RPL23
SIAE USP8 MTND1P23 ANK3 RPS2 AFG3L1P RPS11 RIMKLB BRF1 FASTKD4 ZNF75A CCDC169 KDM6A RPL3 HECTD4 DGCR8 PHLPP2 EZH2 SSBP2 SLC12A3 NBPF26 SACK1A ESRP2 ZNF354B RPL21
EZH1 POLR3A RPL13 LRRK1 SPPL2B MZF1 SPATA17 KLHL21 WDPCP ODF2L NISCH CLUHP3 SHF PDCD11 HES7 TENT4A MYPN TBC1D13 RMND5B EP400 SMG1P2 PLEKHA6 USP4 PCSK6 TPT1

Study: GSE86857
